Organism: Homo sapiens
Source: Enrichr library RNAseq Automatic GEO Signatures Human
Set type: genes differentially expressed between conditions of a GEO RNA-seq study

Up-regulated or higher (250):
FOXL2, HAND1, ZIC1, DUSP4, ADAMTS15, EGF, PDLIM7, COL12A1, FGF12, NHLH2, SIPA1L1, SBSPON, C1orf226, ARHGAP9, SLC1A5, SPHK1, ANKRD63, CGN, TBX20, GDF15, STX11, SALL3, ITGB3, OTUD1, NACC2,
CCDC169, ACE2, STK24, COL2A1, LIN28A, HES4, SPRY4, MCOLN3, AJUBA, COL8A1, FLNB, IRX4, NFIC, INHBA, TNFRSF10B, FAM43A, SYT3, BCAN, C19orf81, NBL1, TMSB4X, CLCF1, BCORL1, TMEM121, TGM2,
SETD7, SACK1F, PROSER2, CASK, SYNM, LRRC4B, HSPA1A, MED12L, RBP7, PDGFA, SEPTIN8, MAFF, RBM47, BEAN1, PXDC1, FHIT, CALD1, PACSIN3, CLEC11A, GPR176, UNCX, FZD2, CAV1, ACAN, PLAC8,
PTPRM, ACTN1, VOPP1, ENTREP2, PKIB, NAV3, ARHGEF2, ARL4C, ARSJ, NPPB, HES1, EBF4, ZIC4, GLI2, ACTN4, TMEM132E, CXCL14, GABRB3, ALDH1L2, AFF3, ENAH, ZNF404, INHBE, CDC42EP1, RHEB,
SSPN, NXPH4, PLD4, CYFIP1, PTPRJ, PRNP, RAPGEF1, WNT3, FGFR2, MSI1, RUBCNL, PITX2, PITPNM2, ACTB, MYC, SP8, RARRES2, PROM1, ARHGAP32, GABBR2, HOXB13, TBX1, RAPH1, BAZ1A, SDC3,
FGD5, DUSP1, COL4A1, HMGA1, EPPK1, AKR1B1, DDAH1, GPC4, TMPO, ARG2, RAB31, AMOTL2, EFHD1, FOXF2, HSPA1L, NECAB2, MYOZ3, ITPKA, MTCL1, GLB1L3, TRIO, PAWR, PXN, RAB11FIP5, ZNF37A,
DLC1, TEAD1, RNF217, ZFP3, LIMS2, MYO3A, PARVA, LARP6, ZNF135, FOXL2NB, ARK2C, TRIM71, LBX2, HABP4, CACNA1C, HIVEP3, ZIC5, CUX2, TUFT1, CHST3, ZIC2, CXXC5, PCDHB15, ARID5A, COTL1,
DERA, GADD45G, IRS2, SPART, ADARB1, SERPINE1, EPB41, CAV2, KCNK12, SLC1A3, TRPV6, CRIPTO, SYNJ2, SLC7A11, RPS4Y1, RIPK4, LHX1, ADAM19, ANKH, TBX3, CAMK2N1, RELT, CREB3L1, TES, PDPN,
FZD8, CHST15, RND3, P3H2, COL5A1, CSRP2, GRID1, MYH9, MCAM, MTHFD1L, EDNRB, IER3, EFNA2, NIBAN1, CACNA1A, SEPTIN11, TLE3, PCDHGB4, TENM2, DCBLD2, AMER3, CEBPB, SEMA3E, CARD10, PIM1,
CHFR, NUAK2, TNFRSF21, ITPR2, SCD5, GULP1, SOX15, GAB2, TGIF1, ADORA2A, CA2, ATP7B, FHL1, SYNDIG1, ACTA2, NOTUM, C1orf198, UPP1, PDZD4, SOCS2, SLC1A4, BCL2, PDGFB, RAP1GAP2, CLIP1

Down-regulated or lower (250):
LRRN4, CPA1, ID2, DOCK11, ROBO2, STING1, NGFR, TSPAN10, NLGN1, PIK3CD, ATP1A3, PON2, S100A4, KLHL31, GALNT5, RINL, PTN, CD74, TPO, TCEAL7, CMAHP, BTBD8, NDRG4, ZNF703, LGALS3BP,
ABCC6, PEG10, SLC6A15, MMP15, CTNND2, SGCA, CASP9, PLPPR2, ESPNL, EPB41L1, GUSBP5, CCDC125, DPY19L2P1, GHDC, LTK, ARMCX1, RSPO2, CDH10, ADA2, CLDN19, CDKL2, FAM110B, GPR37, ARHGEF9, IFIT1,
MCF2L, KIAA0513, BRINP3, CA11, SUSD2, SLFN13, IL1RAPL1, ST3GAL1, WNT2, STMN1, RGN, TNNI1, GAS7, ENOX1, TMEM120B, HSD3B7, NAV2, RGS22, KNDC1, CDK10, SCARB1, PLEKHB1, HS6ST3, TCEA3, KCNQ1,
SMIM11, ZKSCAN7, AQP10, SLC44A3-AS1, KAT6B, CES4A, ARHGAP20, EXTL3, URAHP, SORD, THBS4, GRIA4, CNTN1, HOMER2, SSC4D, ADAMTSL2, PRR29, STK32A, QPRT, S100A6, SLC25A46, IQSEC3, NPY1R, RNF43, PDGFD,
LGI2, SYNPO2, PLEKHA6, GDF2, CHADL, KRABD2, MAGI2, SCN4A, CEP162, MRPS6, GOPC, JAK3, PPP1R12B, RABGAP1L, PLCL1, CTSF, ABAT, RCAN3, ADAMTS9, CCDC24, C11orf21, ALCAM, RXRG, GSDMD, JAKMIP2,
RP11-350D17.3, HOXB1, PXMP4, SERTM2, EPHA4, ACOX2, FGF9, FREM1, ARTN, SLC35F1, TSPAN9, GPR153, RRAGB, SRGAP3, BST2, AK7, CYP2U1, STAT6, IL17D, DRC4, KHK, CD300A, RSPO4, MAP2K6, CCDC80,
SLC29A1, SPTBN4, LANCL1, UNC13D, ZFPM2, ARMH4, PDE1A, MLIP, TNFRSF19, PRRT4, LRRC10, SLC25A42, KIF5A, KCNH3, ZNF469, APOL2, NEK11, DPF3, LBH, LRRC37A15P, ZBTB38, LASP1NB, WFIKKN2, NAP1L3, MRAP2,
CTD-2207O23.12, HID1, ATP6V1G2, ATP1B1, SOX11, CCDC28B, SNAP91, TENM4, PCDHB10, BCHE, RASA4CP, BDH2, GSTT2B, ZBBX, TMEM232, RAB40B, UBE2L6, DKK3, TYW2, CPS1, SC5D, SH3TC1, CACHD1, IFI27L1, DOK7,
PHYHIP, TFDP2, PGAM2, NLGN3, KHDRBS2, C1S, DGKB, EPHB2, DPP7, SEMA6D, SERPINF1, MANBA, SEMA3A, FERMT1, F10, CTSO, FER1L4, TMX4, ENTREP1, SNCG, TCAF1, VPS37B, PRKCB, HENMT1, LRRK2,
LGI4, SEMA3B, MAPT, ADAMTS19, PNKD, HSD17B7, SORCS1, DOCK9, TTLL7, TSPAN32, ESD, CHN1, SLC44A5, ANKRD65, SARDH, TMEM72, STX1B, EPHX2, PTPN3, IL17RB, COBLL1, UNC5C, MSX2, PRR36, SNCA

Gene list: Organization Lamin Haploinsufficient Cardiomyocytes GSE126458 1
Study: GSE126458
